Organism: Homo sapiens
Source: Harmonizome dataset CM4AI KOLF21J CRISPRi Gene Perturbation Atlas
Set type: gene perturbation
Association: gene-gene perturbation associations by differential expression of gene A following perturbation of gene B
Measurement: gene expression by RNA-seq

Increased expression (318):
FER1L6, TNFRSF6B, AKR1C2, GFRA3, EPPIN, MBLAC1, HGD, CAPNS2, SERPINE1, OR2B6, DEGS2, RASA4B, PEAR1, DRICH1, DUSP10, GSTM2, PLIN4, CD19, COX4I2, HLF, AGTR1, CD96, BTN3A3, PARP3, CARD18,
ZNF491, GIP, SLC26A7, FBXL8, HPCAL4, ADCK5, IGFL2, PLCG1, ATG10, TMEM191C, MROH6, FABP12, C16orf86, SHD, COL15A1, B3GNT9, RASSF9, BMP5, ZFAND1, RSPH1, TMC2, ABCA4, CHRNA10, TMEM132C, EMCN,
TTLL8, SERPINF2, TMEM171, FETUB, SEC61B, GIMAP4, SPINT3, CA1, TRIM74, RFPL3, FGFR3, POSTN, GUCY2F, HCST, MGARP, RGPD4, PARP10, CNDP1, LOC107986837, CCN3, CFAP65, COPS9, CCDC9B, H1-6, ELFN1,
ALX3, MYH6, TMEM106C, DUSP8, STMN1, FMO1, C9orf43, SLC1A2, PROZ, EPOP, CPHXL2, SPMAP1, SPMIP9, REELD1, C1orf202, SMIM30, CTXND1, H4C12, NUDT4B, TMEM225B, H4C13, DEFB131B, GARIN1A, CGB3, VXN,
SPACA9, DOK3, ZNF441, S1PR1, MSX1, ARHGAP9, LIX1, CRLF2, LGALS7B, CCDC17, ARL5C, MAP1LC3C, DMP1, RPS15, PCDHA4, DNAI1, FPR2, CES3, APOBEC4, PRRT1, MAGIX, BHLHE41, SPATC1, VSIG8, LAMA4,
CSF1, ABHD15, IL1R1, C3, RBM44, BARX1, CCDC121, C6orf118, FAM186A, SEMA3G, KLHL34, TRPM2, MOS, CD28, GET4, GNMT, TFAP2A, FNDC8, HIGD2B, ATP10B, TMEM31, KCNK4, SYNGR2, TMEM150B, LY6G6D,
ZC3H3, RNF222, FUT3, NUTM2A, ARHGAP40, RASA4, RUFY4, SIPA1L2, WDR12, IL12A, TMEM187, CLIC5, RAB40A, CALR3, WFDC8, SLC31A2, RPL8, LAIR1, F2RL2, GRIN3A, FAM209B, RUMY3, CCDC183, P2RY11, SPEF1,
ASB2, ACSBG2, AMH, EDN1, RBM24, NLRC3, LRTM2, SLC4A1, DGCR6, HNRNPL, AMOTL1, HDGFL1, FOXE3, CD8A, CFB, EEF1B2, GSDMA, HELZ2, NEFL, GSDMC, GPR149, ASCL3, KIF12, ZPBP, POPDC2,
GPRASP1, GHRH, HPX, CHST5, SGCG, FGF4, FGF7, ITGAL, TPH1, ELL3, FXYD2, CSNK2B, CD38, TTC29, LRRC39, CCNA1, ANXA1, CCDC78, ADAM29, CLEC18A, BPIFC, PAXIP1, GULP1, MMP19, PSG11,
TMEM213, TMEM88, C17orf75, CASQ1, CNR2, FBXO15, AGBL4, TMEM215, DNAH12, RPL14, ATP6V1C2, ZBTB7C, TECPR2, DGKB, RPS14, CREG1, FSCN3, RHOBTB3, MYSM1, NQO1, NEK10, ANKRD45, RPS15A, NDUFAF8, MTURN,
SEMA3A, MTMR4, STK38L, CACNA1B, ZNF625, MEMO1, LSM7, RPS25, CAPZB, NUP210, THOP1, RPS6, GNG4, CRABP1, PLEKHG4B, SEPTIN7, RGS10, CSK, EFCAB11, TWF2, SMN1, TMEM178A, RPL34, ADARB2, LOC728743,
H3-3B, MTX2, PIP5K1C, SYNPR, ADGRL3, RPL36AL, SNX17, ZNF587B, CD63, CA13, FAM89B, PMAIP1, RPS11, IFITM3, ARHGEF11, NOC2L, GORASP2, OSBPL9, NDUFS2, ADAM19, DCUN1D5, SOD1, DGKH, COX7B, SBDS,
FAU, DTYMK, RALY, FAM117A, ANP32E, ARHGAP31, ACBD3, PISD, SHOC1, CEP63, DMTF1, ERV3-1, STK32C, HMGB1, CDCA2, RND3, NBAS, MINPP1

Decreased expression (164):
SENP2, UAP1L1, CDH9, SLC8A3, CLPSL1, ZNF583, LOX, GUCA1A, TIMP4, ELAVL3, RNASE4, DORIP1, DPEP3, VIM, CALCR, LRRC4C, FAM178B, ADAMTS4, SACK1A, LRRC8A, SHF, BRICD5, MMP25, SNPH, HSBP1L1,
DTX3L, TGFB3, MYRFL, ZNF764, ATG9B, NPR2, SRFBP1, IKBKE, TET3, ICAM4, GDAP1L1, DSCAML1, ZNF57, ARL8A, CITED1, LRRC75B, NFATC1, VSTM2B, RELB, DAAM1, XIRP2, CADM4, PLD2, GLB1L2, GPAT3,
METTL26, MPHOSPH9, PREX2, OR56A3, C1orf167, DLL1, ANO7, BEST1, ZNF256, DRC9, SORBS1, KDF1, PNLIPRP1, XIAP, GNAS, GEN1, ZNF528, PDCD2L, PUM1, ZNF578, LOC107985101, PLXNA4, IFFO1, RUFY2, NOP14,
WDR5, BRMS1, CRIPTO, ZFP30, HTR2C, KDM5C, FILIP1, ADAM22, SLC35C1, FMO4, CHRNB1, ZNF483, MAN1B1, GCNT1, ADGRF3, ZNF600, SUN1, TNFRSF12A, CDC42EP2, KPNA2, SOCS2, TOP3A, RNF180, PRKCA, PLA2G12A,
RIPOR2, DPY19L4, CDK19, TARDBP, SAMHD1, CROT, ZBTB39, TASOR2, SPCS3, CSRP1, TLE2, CD36, DRC3, MATN4, MESP2, PLPPR4, SLC19A1, DHRS3, STK24, MAL2, DPP10, NAB2, GPD1L, NFKB2, TNN,
CCDC15, SIRT6, DCAF11, POLR1H, DCLRE1B, RNF220, SP2, TOR1A, DOP1B, JAK2, FAM76A, TC2N, SORCS2, MATCAP1, TLE3, MACROD1, ELOF1, LYRM1, ZNF654, METTL13, C19orf33, SALL2, MTMR14, ZNF710, NUP160,
ALG2, MTX3, OLFML2B, ZBTB33, OSCAR, SCYL1, BRPF1, CBX2, HSF2BP, IGSF5, RRP7A, BCL9L, DDX59, DDX39A

Gene list: DHPS
deoxyhypusine synthase. This gene encodes a protein that is required for the formation of hypusine, a unique amino acid formed by the posttranslational modification of only one protein, eukaryotic translation initiation factor 5A. The encoded protein catalyzes the first step in hypusine formation by transferring the butylamine moiety of spermidine to a specific lysine residue of the eukaryotic translation initiation factor 5A precursor, forming an intermediate deoxyhypusine residue. Alternatively spliced transcript variants encoding multiple isoforms have been observed for this gene. [provided by RefSeq, May 2011] (NCBI Entrez Gene Database, 1725)
